# TP63 (DataSet_01_183)

Organism: Homo sapiens
Source: KnockTF
Method: differential expression after knockdown or knockout of a transcription factor or cofactor; direction is not given

Most changed genes, in the source's order (500):
PSCA, LCN2, KRT6A, MUC20, UPK2, VSIG2, KRT5, HPGD, IL1A, ACKR3, MEGF6, PLAAT4, S100A4, SLPI, UCP2, CFD, APOD, SH3PXD2A, TLE6, TJP3, CYP4F12, CDK6, FXYD4, THBS1, VCAN,
COL17A1, HMOX1, PTGS2, LYPD2, SLC2A5, APCDD1L, UPK1A, EGR1, KRT6C, MUC1, AGR2, TGFBI, IL1B, FBN2, TMEM158, GSDME, ANXA9, ALPP, CCL5, CPVL, CLIC3, LXN, TLE2, FABP4, OLR1,
HBEGF, CRACR2B, PTHLH, CYP24A1, CAV1, PLAU, FBLN1, SNAI2, GBP2, GDF15, NIBAN1, TXNIP, S100A2, SUSD2, SPRR3, NT5E, AKR1C3, TM7SF2, GATA2, DLL1, CLDN7, CPA4, FRMD3, TNNC1, MXD4,
ESAM, IL7R, ETS2, CYP4F22, ALOX5AP, IGFBP4, MLPH, IFIT2, DEFB1, ATP6V0E2, AKR1B1, SERPINE2, SLC1A3, IGFBP3, AKR1B10, TMEM125, PPL, DUSP5, OSBP2, HLA-B, PCOLCE2, CLDN1, S100P, LPCAT2, DOCK8,
IRF9, ITGA2, PRR15L, IFI6, PDZK1P1, SNCA, ALOX12, CLEC12A, GJB2, LCP1, UBL3, WNT7A, KIAA0319, TSPAN8, CAPN5, SDCBP2, LIMCH1, FHOD3, FIBCD1, ABCG2, SERPINH1, CAPN13, LGALS3, NUAK1, S100A6,
BCAT1, ALDH3B1, FTH1, CA12, ISG15, LRRC26, SCD, MSLN, TIMP2, CAPNS2, ST3GAL1, LOC149134, HAS3, ELF3, S100A8, CAPG, ITM2C, SEMA3B, ST3GAL4, LIPG, OSR1, FRMD6, ATP2B4, NXN, IFIH1,
PLEKHA6, SLC37A2, RHOU, FAM174B, PDLIM1, JAG1, SLC16A3, SULT2B1, LAMB2, EPHX1, PROCR, PLLP, TGFBR3, CEMIP, ABCA4, SLC66A3, MX1, NCCRP1, GLIPR1, PLCH2, PADI4, SOX7, GNE, CEP85, STC2,
KRT8, CYP2C18, TFF1, ABCC3, GGT6, BSPRY, SLC29A3, ID2, LOC729966, WFS1, S100A9, CASTOR3P, PEPD, COXFA4L2, CPEB4, ISG20, MMP2, LHFPL2, NIPAL4, GALK1, MT2A, MMP15, ANKDD1A, BPGM, MGST3,
RPS7, KRT9, TRAPPC6A, RAB11FIP4, CCN1, RPL29, NCOA7, CYP1A1, CDH3, IFI27, SYNDIG1, RNF24, SEMA5A, TMEM79, ADAMTS1, TENT5A, LY6E, FAM25A, TNFAIP2, SPIRE2, SAMD5, CRIM1, TINCR, KLHL5, NDRG1,
B2M, OSBPL5, PRNP, REEP6, EFNB1, ASS1, KRT16, PRSS27, CYP11A1, PHYH, SAMD9L, DDIT4, GRN, ABHD12, FUCA1, ATP6V1B1, RGL1, PLCE1, LYAR, TNS3, CNTN1, MXD3, PIK3C2B, FSCN1, ACKR2,
ADGRF1, HK2, LYPD6B, TTC9, UGT1A1, PNPLA2, TRIB3, BTBD16, POLE3, RAB15, TXNRD1, CHST3, LAPTM5, UPK1B, P4HTM, CYP26B1, ARHGEF3, PARD6A, YPEL5, RHPN2, GCA, CALML5, RAC2, SOX21, SQLE,
CHST7, PCBD1, NETO2, SACK1E, LIMA1, IRAK2, VAMP2, GJB6, PGAM1, SLIT3, ABRAXAS1, FAAH, ITGA6, GDPD3, CITED2, MBOAT7, CKMT1A, SNORD96A, TLE5, TIMP3, GAA, MAST4, MVP, FAM178B, ITPRIP,
SPOCD1, ANXA3, NAGK, USP49, PHLDB2, MATN3, CTSD, RTTN, TH, DOCK11, HSPA4L, FOXQ1, QSOX1, SYTL2, PAK1IP1, HES6, LIN7B, IDUA, PABPC1L, NPAS2, YPEL3, MB, CSRP2, CD82, S1PR5,
LOC388564, HLA-H, ZSCAN16, TRAPPC9, SLC38A1, HSD17B11, GSTM3, TMEM98, CA9, METRN, SLC71A3P, CARHSP1, MET, FJX1, VGLL1, ASCC2, LOC284837, ADA, KRT80, MAN2B2, RBM47, TP63, RAB29, BCAS1, NOP16,
TAGLN, PRSS22, CARM1, LGALS9, IFI44L, RFTN1, LMO2, CCDC92, PUM3, LOC100128505, TMC4, SLC27A2, RHBDF1, MIR205, CXXC5, PLCXD3, STAG3L3, ALPG, NDST1, DDX21, RALGPS1, SLC39A11, CDH2, FGFBP1, STAT2,
VIPR1, SNCG, HSD3B1, E2F2, ENPP4, LPAR1, FHL3, MFSD1, GJB5, TLCD3A, CTSH, STK38, SHROOM2, HS6ST3, GNA15, LPIN1, RHBG, SLC8B1, TRAK1, MBD4, SCIN, LOC389765, ALDH1L1, COL9A2, NINJ1,
ILDR1, F3, FASN, LAGE3, CAMK2N1, DNAJC22, KAZALD1, ARRB1, ACADS, RAB17, OAT, UCA1, LOC100190938, SCNN1A, TMEM205, BMS1P1, SKAP2, PFKFB4, SLURP1, PRRT3, LRP4, ANKS1A, SAT1, UGT1A10, CEACAM6,
ATP6AP1, SCCPDH, B3GALT4, LOC729603, FERMT1, SH3GLB2, SECISBP2L, HLA-DMA, MCUB, GUSB, TFAP2C, TMEM43, MYC, PLXNA3, CBS, HELZ2, PARD6G, CYB5A, ARHGEF16, FAM3C, HSPH1, SLC22A5, LMO4, PPDPF, PTPRM,
IRF6, GRAMD1A, SLC16A5, KRCC1, ENTPD7, WIPI1, BCO1, ALDH3A1, ABCE1, TMEM54, CTSA, MDK, FA2H, RNASET2, E2F5, PUS7, ERBB3, ID1, SNORA24, CORO1C, DNASE2, PLAT, BICDL2, GPR78, LACTB2,
GALM, TUBB2A, AUTS2, IMPA2, C1QBP, DUSP19, GMIP, MT1A, SPTLC3, CD68, RPS15, ABCD1, LYPD6, NT5C2, PLEKHG6, ACTA2, ACACB, PLEKHB1, ZNFX1, PIEZO1, EEF2K, RAB40B, EPAS1, SCARB2, JUN
